# BC-75-CK91_1uM

Organism: Homo sapiens
Source: Harmonizome dataset NIBR DRUG-seq U2OS MoA Box Gene Expression Profiles
Set type: drug perturbation
Association: gene-drug perturbation associations by differential expression of gene following drug perturbation
Measurement: gene expression by RNA-seq

Dose=1uM, 2-Methoxy-6-[[2-[4-methyl-3-(methylamino)anilino]pyrimidin-4-yl]amino]benzenesulfonamide, ZAP70 Kinase Inhibitors;ALK Inhibitors targeting ZAP70, SYK (Novartis, 11589703)

Increased expression (102):
- FAU (FAU ubiquitin like and ribosomal protein S30 fusion)
- TMSB10 (thymosin beta 10)
- RPL19 (ribosomal protein L19)
- UBC (ubiquitin C)
- COX6B1 (cytochrome c oxidase subunit 6B1)
- NDUFA9 (NADH:ubiquinone oxidoreductase subunit A9)
- RPLP2 (ribosomal protein lateral stalk subunit P2)
- RPS9 (ribosomal protein S9)
- RPL8 (ribosomal protein L8)
- RPL35 (ribosomal protein L35)
- TIMP1 (TIMP metallopeptidase inhibitor 1)
- TUBA1B (tubulin alpha 1b)
- C19orf33 (chromosome 19 open reading frame 33)
- DDTL (D-dopachrome tautomerase like)
- COX7A2 (cytochrome c oxidase subunit 7A2)
- GSTP1 (glutathione S-transferase pi 1)
- S100A6 (S100 calcium binding protein A6)
- MZT2B (mitotic spindle organizing protein 2B)
- RPL32 (ribosomal protein L32)
- NDUFB9 (NADH:ubiquinone oxidoreductase subunit B9)
- UQCR11 (ubiquinol-cytochrome c reductase, complex III subunit XI)
- LAGE3 (L antigen family member 3)
- RPL37 (ribosomal protein L37)
- COX6A1 (cytochrome c oxidase subunit 6A1)
- RPS29 (ribosomal protein S29)
- PSMB6 (proteasome 20S subunit beta 6)
- RPL28 (ribosomal protein L28)
- RPL13A (ribosomal protein L13a)
- HSPA8 (heat shock protein family A (Hsp70) member 8)
- RPS15 (ribosomal protein S15)
- S100A10 (S100 calcium binding protein A10)
- RPS19 (ribosomal protein S19)
- UBB (ubiquitin B)
- UQCC3 (ubiquinol-cytochrome c reductase complex assembly factor 3)
- ELOB (elongin B)
- PRDX5 (peroxiredoxin 5)
- RPL38 (ribosomal protein L38)
- PFDN5 (prefoldin subunit 5)
- CISD3 (CDGSH iron sulfur domain 3)
- TMA7 (translation machinery associated 7 homolog)
- RACK1 (receptor for activated C kinase 1)
- NME1 (NME/NM23 nucleoside diphosphate kinase 1)
- MYL12B (myosin light chain 12B)
- RPS21 (ribosomal protein S21)
- NDUFB11 (NADH:ubiquinone oxidoreductase subunit B11)
- NDUFA3 (NADH:ubiquinone oxidoreductase subunit A3)
- UQCR10 (ubiquinol-cytochrome c reductase, complex III subunit X)
- BLVRB (biliverdin reductase B)
- RPL36 (ribosomal protein L36)
- RPS10 (ribosomal protein S10)
- RPS26 (ribosomal protein S26)
- UQCC2 (ubiquinol-cytochrome c reductase complex assembly factor 2)
- RPS27 (ribosomal protein S27)
- GSTO1 (glutathione S-transferase omega 1)
- RPS17 (ribosomal protein S17)
- COX5B (cytochrome c oxidase subunit 5B)
- CD63 (CD63 molecule)
- NDUFB1 (NADH:ubiquinone oxidoreductase subunit B1)
- MRPL41 (mitochondrial ribosomal protein L41)
- SSR4 (signal sequence receptor subunit 4)
- TSTD1 (thiosulfate sulfurtransferase like domain containing 1)
- GALR3 (galanin receptor 3)
- MRPL13 (mitochondrial ribosomal protein L13)
- MRPL52 (mitochondrial ribosomal protein L52)
- ATP5MF (ATP synthase membrane subunit f)
- S100A11 (S100 calcium binding protein A11)
- UBL5 (ubiquitin like 5)
- UQCRQ (ubiquinol-cytochrome c reductase complex III subunit VII)
- PSMB1 (proteasome 20S subunit beta 1)
- RPL22 (ribosomal protein L22)
- NDUFA6 (NADH:ubiquinone oxidoreductase subunit A6)
- RNASEH2C (ribonuclease H2 subunit C)
- RPL15 (ribosomal protein L15)
- HAL (histidine ammonia-lyase)
- NDUFC2 (NADH:ubiquinone oxidoreductase subunit C2)
- RPLP1 (ribosomal protein lateral stalk subunit P1)
- RSL24D1 (ribosomal L24 domain containing 1)
- ATP5MC2 (ATP synthase membrane subunit c locus 2)
- RPL18 (ribosomal protein L18)
- PSMC3 (proteasome 26S subunit, ATPase 3)
- RPS19BP1 (ribosomal protein S19 binding protein 1)
- PFDN2 (prefoldin subunit 2)
- PTTG1 (PTTG1 regulator of sister chromatid separation, securin)
- POLR2L (RNA polymerase II, I and III subunit L)
- MT1E (metallothionein 1E)
- RBX1 (ring-box 1)
- RPL31 (ribosomal protein L31)
- DMAC1 (distal membrane arm assembly component 1)
- ZNHIT1 (zinc finger HIT-type containing 1)
- MLF2 (myeloid leukemia factor 2)
- MZT2A (mitotic spindle organizing protein 2A)
- ATP5F1E (ATP synthase F1 subunit epsilon)
- TNNI3 (troponin I3, cardiac type)
- ROMO1 (reactive oxygen species modulator 1)
- GAPDH (glyceraldehyde-3-phosphate dehydrogenase)
- XAGE1A (X antigen family member 1A)
- IFI27L2 (interferon alpha inducible protein 27 like 2)
- TMBIM6 (transmembrane BAX inhibitor motif containing 6)
- PSMB3 (proteasome 20S subunit beta 3)
- NDUFS8 (NADH:ubiquinone oxidoreductase core subunit S8)
- NDUFB7 (NADH:ubiquinone oxidoreductase subunit B7)
- SCAND1 (SCAN domain containing 1)

Decreased expression (43):
- RPL11 (ribosomal protein L11)
- NFKBIA (NFKB inhibitor alpha)
- RXYLT1 (ribitol xylosyltransferase 1)
- MYL6 (myosin light chain 6)
- RPS14 (ribosomal protein S14)
- LRRC37B (leucine rich repeat containing 37B)
- PPDPF (pancreatic progenitor cell differentiation and proliferation factor)
- RBPJ (recombination signal binding protein for immunoglobulin kappa J region)
- TARDBP (TAR DNA binding protein)
- ZSCAN29 (zinc finger and SCAN domain containing 29)
- KRT81 (keratin 81)
- HRNR (hornerin)
- MAGED1 (MAGE family member D1)
- SPG21 (SPG21 abhydrolase domain containing, maspardin)
- ALDH9A1 (aldehyde dehydrogenase 9 family member A1)
- CMTM3 (CKLF like MARVEL transmembrane domain containing 3)
- SF3B6 (splicing factor 3b subunit 6)
- PHGDH (phosphoglycerate dehydrogenase)
- HDAC5 (histone deacetylase 5)
- UBAP2 (ubiquitin associated protein 2)
- ZNF740 (zinc finger protein 740)
- KDM1A (lysine demethylase 1A)
- INTS4 (integrator complex subunit 4)
- GFM2 (GTP dependent ribosome recycling factor mitochondrial GFM2)
- FRMD5 (FERM domain containing 5)
- EIF3B (eukaryotic translation initiation factor 3 subunit B)
- RBFOX2 (RNA binding fox-1 homolog 2)
- CDC20 (cell division cycle 20)
- PRKAR2A (protein kinase cAMP-dependent type II regulatory subunit alpha)
- PKM (pyruvate kinase M1/2)
- PPP2R1A (protein phosphatase 2 scaffold subunit Aalpha)
- CRK (CRK proto-oncogene, adaptor protein)
- TLN1 (talin 1)
- ATP6V0C (ATPase H+ transporting V0 subunit c)
- FHL2 (four and a half LIM domains 2)
- BRF2 (BRF2 general transcription factor IIIB subunit)
- SAV1 (salvador family WW domain containing protein 1)
- NUTF2 (nuclear transport factor 2)
- COL1A1 (collagen type I alpha 1 chain)
- HSPA4 (heat shock protein family A (Hsp70) member 4)
- DNAJC11 (DnaJ heat shock protein family (Hsp40) member C11)
- AFG3L2 (AFG3 like matrix AAA peptidase subunit 2)
- MCM7 (minichromosome maintenance complex component 7)

Link: https://pubchem.ncbi.nlm.nih.gov/compound/11589703
